Organism: Homo sapiens
Source: Harmonizome dataset Carcinogenome Chemical Perturbation Carcinogenicity Signatures
Set type: small molecule perturbation
Association: gene-small molecule perturbation associations by differential expression of gene following small molecule perturbation
Measurement: gene expression by L1000 assay

Increased expression (327):
MYLK, HLA-DMA, CHMP6, UBQLN2, ABHD6, KCNK1, FZD7, CHN1, CDPF1, CYCS, PFKL, FCHO1, SRC, CAPN1, TBP, KIT, PHYHIP, CNPY3, ZNF395, PLPPR4, PSMB10, PTPN6, PACRG, KIF20A, LY6H,
MLLT11, SH3GLB2, PWP2, MAPKAPK2, CCP110, ANO1, ARF5, CDC42EP1, PDE11A, DNM2, COXFA4L2, GATD3, ZC2HC1A, TRIM68, DEFA5, GRINA, ANKMY2, GNB2, NUTF2, OTUB1, FKBP8, ANO10, THAP11, STUM, PTK2,
ZNF282, CORO7-PAM16, ARFRP1, OGDH, HAS2, LOXL2, SLC12A5, GDF3, GSTK1, SPACA9, AP3M2, WNT16, ARHGDIA, HSF4, TSR2, LAMP5, LARP6, NMU, RPS6KA4, UBE2O, ZNF280B, FRS3, GAL3ST1, TLN2, CSRP2,
CABIN1, RRP9, CAPN6, CREB3L1, HPCA, MAP6D1, PIGP, HOXA10, POLR3D, RUSF1, DEFA6, GPR162, CEPT1, XPO7, IL1RAPL1, SYNGR2, MAGED4B, CCND1, LOC128966586, DNAAF3, MUC2, SLC25A24, PI4KA, HILPDA, NRBP1,
SH3GL3, DDX50, LY6E, OMG, ADM, GUCY2D, NGF, ICAM5, ELP3, CCL2, MXRA8, MNX1, CDKL1, GABRD, PCCA, LILRA6, LOC124900388, CDKL3, MAMLD1, DZIP3, OLFML3, TUBB4A, ADRB2, CALR, CCNC,
PHF24, SLCO1C1, ALDH7A1, DAAM2, PRR13, CLCA1, DCTN1, AGPAT1, LY6G6C, NBAS, RNPEPL1, MAP3K14, ZNF385D, NDUFB11, SEM1, B4GALNT1, LOC105379278, MTERF3, ADGRA2, SAMD14, CACNG3, TRPM2, HSPA1A, USP5, VEGFB,
NRG2, SLC6A1, USB1, DNM3, COL7A1, HEY2, E2F2, HBE1, FCGBP, HSPA12A, SH2D4A, MLST8, HLA-DMB, SCN3B, REG1A, PPP2R1A, BSN, GATB, SLC25A10, TIMM22, CRLF1, PDE2A, MPST, HSPB2, PPFIBP2,
THRAP3, HACL2, EZH2, CPVL, ENY2, FOXO3, LIN7B, FLNC, CAMTA1, CDX2, SLC2A8, FOXH1, LARP7, CREG1, VPS39, CD207, WDR3, H1-10, CPQ, RNF187, MOCS1, ZNF365, DMTN, PRRX2, TNFRSF1B,
PDE9A, PLEKHA2, ASAP2, L1TD1, RGS9BP, SMYD5, SHARPIN, HOXA4, NUDT11, GIPR, MRPS22, WNT5B, KHK, PCYT2, ASH2L, WFS1, H1-4, GIPC1, ADTRP, PRDM16, NIPSNAP2, NKX3-2, FGD1, NHEJ1, EIF3E,
PFKP, EPHA4, PTP4A3, MAGEL2, CCDC68, CCKBR, DOK4, HLA-DQB2, CCL24, DOCK3, MAST3, FGF9, EPS8L3, SORBS3, COL5A3, ATOH1, FAM246A, TFAP4, ASTN1, CYP46A1, COX8A, OR10C1, ACADS, BGLAP, PRRC2A,
CA14, TBPL1, CAMK2N1, TPRA1, ARL2, CHMP1A, MAGEA9B, LRRC49, RRAGB, CNTNAP1, KIFAP3, TMEM209, ZFHX4, FABP6, KDELR1, CRYGD, SHISAL1, TECR, FAM234B, CPEB1, ENPEP, SLC30A10, GBX2, NELL2, POT1,
PENK, PRKCB, HHAT, ZNF672, GTF2A1, SNTA1, TMPRSS4, ARPC4-TTLL3, PDIA4, DKK4, PTN, NAP1L2, ATP5F1D, ZFC3H1, NMRK2, LAIR2, ITGB7, LGALS9C, SV2B, HMGA1, CDT1, MAPK3, IGSF1, PPIC, DDX46,
ADGRG2, DYRK4, CNPY4, CABP1, GABRA5, TRAPPC10, ANXA13, RIN1, PSKH1, GABRA3, SDC2, NFU1, AGPAT4, CACNB4, THNSL1, SCML2, SERGEF, MAP1LC3C, LOX, SEPTIN5, GET3, CDK5, NRGN, GPR20, TEX11,
KLHDC3, ZNF536

Decreased expression (208):
PCNA, NGRN, TUBB6, FASTKD5, MAP7, ACAA1, CLIC4, RGS2, SATB1, TXNRD1, CCNB1, BTK, CRK, ZW10, ERBB2, PYGB, CHIC2, TXNDC9, GLOD4, PANK2, CPA4, CUL4B, TOPORS, PRKCH, HAO2,
OSBPL9, MARCO, PACSIN2, XIAP, CDS2, ZNF8, KIF16B, DHCR24, DSTN, SLC18A2, APOF, AKR1C1, CYP2A7, WNT2, MS4A2, IRX5, PPP2R5E, CILP, FCN3, ID1, ZNF324, KHDC4, GLRX2, NOP10, ERMP1,
HAPSTR1, KRT7, RPS5, TIMP1, AZGP1, NR4A2, ATXN2, UBAP1, HOXA5, AP5S1, TCIM, ITPRID2, SERPINE2, SFTPD, FAM8A1, RBFA, PLA2G12A, DDRGK1, PON3, ENTPD6, GPR87, SLC43A1, CLOCK, MRM3, RHOH,
CCDC6, SESN1, SFTPC, BCLAF1, SOCS6, C1RL, LTBR, CDC73, EVL, HSD11B1, HECA, KCNS3, SCRIB, GCLC, MTHFD1, CYP2A6, BAG1, AQP4, OCLN, ZNF133, MCL1, YBX3, ESRP1, PSMF1, PPM1D,
ABHD18, TMEM43, PLEKHF1, RGPD2, COMP, TASP1, TPSAB1, NXT1, ARFGAP3, RNF103, IRAG2, CYP4A11, PPP4R3A, CD59, PLA2G4C, MLC1, MICALL1, ERC1, SNRPB2, CXCL6, FBXO28, SPAG1, ZNF304, TATDN2, TMEM165,
NR4A1, DNAJC10, FABP4, CCDC69, CELA2B, ZBTB16, CASP6, TAOK1, CYP2B6, NTAN1, SEC23B, DCTN3, SLC43A3, KCNG2, MED17, UNC13B, FOXO1, CALCRL, RGS18, ZNF587B, TMEM230, DUS1L, HSPA6, CEP76, ISG20L2,
SERPING1, SIRT1, SS18L2, ZNF419, SNRNP35, TUG1, ECM1, VEZF1, IL12RB2, CYB5A, AKR1C3, SLC25A20, LAX1, RAB13, PHACTR4, ZNF587, ATP1B1, CDIPT, CCL19, SLC5A6, TM6SF1, ABCD3, CENPC, GATC, GK,
IL23A, SFRP4, CXCL13, SPRING1, TRAIP, TOB2, RNF139, TTC9, MFSD6, IDH3B, ZNF532, ING1, FAAP24, SCYL2, MBIP, CAVIN1, AVPI1, KIAA0319L, MCCC2, UNC50, MAVS, ATRN, NOTCH2, ACSL1, NUDT9,
ASF1A, NNMT, CLDN1, TSPAN1, FHL2, IRF7, HMGA2, CSRNP2

Gene list: CRCGN008_HEPG2_24H:M13
2-(chloromethyl)pyridine.hcl 39.4 um perturbation at 24 h in HEPG2 (Carcinogenome)
